GSE157594 5 V 4 NICOTINAMIDE MOUSE
Mus musculus, Enrichr library RummaGEO DrugPerturbations 2025

Study: GSE157594
Set type: genes differentially expressed after treatment with a drug or compound
Resource: https://rummageo.com/

Down-regulated or lower (410):
Cfap410, Abhd3, Paqr7, Mfsd1, OR12D3, Apln, B3galt6, Frrs1, Tyw3, Plin2, Sema5b, Nutf2, Plaat1, Srpk1, Ascc2, Trim35, Eefsec, Acmsd, Stimate, Ublcp1, Frmd8, Thg1l, Spata19, Mlph, Gaa,
Slc22a7, Efna4, Gnpda1, Alkbh2, Tstd1, Xrcc1, Ifrd2, Gins4, Cdhr5, Rhov, Asl, Efcab3, Map2k3, Fam20c, Ptprr, Creb3l2, Sac3d1, Sbk1, B4gat1, Bahd1, Galm, Aadac, Qprt, Adora2b, Gna12,
Mfsd11, Utp23, Acsf3, Runx3, Ppp2r5d, Fuca2, Akt1s1, Zfp768, Kif27, Foxp4, Tbata, Anxa13, Rmc1, Tpp1, Xylb, Il17ra, Palm3, Rnd2, St6galnac2, Ucn2, Mplkip, Ubp1, Cit, Meak7, Syne4,
Kbtbd8, Nalcn, Hyal2, Jmjd8, Akr1a1, L3mbtl3, Tfpi2, Hoxc10, Nudt22, Tmem42, Ankmy2, Clcn6, Tmem185b, Pja1, Slc26a1, Slc25a19, Tex264, Aimp2, Insyn2a, Prkra, Crabp2, Map1lc3b, Kcnn1, Polr1d, Rnf114,
Vstm2b, Ccl2, Zfp277, Maob, Irf8, Cdca3, Iffo1, Slc22a23, C1qtnf3, Snx8, Agxt2, Plpp2, Tbx21, Ccdc181, Plin3, Clip2, Poll, Slc5a2, Fcer1g, Maz, Pla2g4f, Sel1l3, Misp3, Arhgap1, Clba1,
Cfap119, Gemin7, Znfx1, Shpk, Dapk2, Gatm, Dpep1, Edem2, Fam151a, Msr1, Qng1, Ogdhl, Slc18a1, Kcnab2, SERF1B, Ctns, Men1, Wdr81, Mon1a, Gpr173, Ass1, Arvcf, Foxc2, Nif3l1, Pacc1,
Miox, Ttll1, Fzd8, Fbxo2, Bcr, Ttc22, Nr2c2ap, Fbxo40, Tmprss4, Panx1, Tnfsf12, Fancf, Galk2, Brd3os, Fam149a, Dao, Amdhd2, Dpys, Lrrc1, Evc, Twf2, Stambpl1, Brca1, Card10, Radil,
Cyp4b1, Ankrd34b, Klhl42, Pah, Epn1, Zfp637, Lrpap1, Tysnd1, Ccdc92, Arl14epl, Slc44a4, Smcp, Aldh4a1, Nop2, Cog2, Nck2, Ckap4, Cpne4, Castor2, Slc34a3, Myo1h, Hexim1, Ube2t, Vwa1, Ttc8,
Fam163a, Pierce2, DEFB116, Hcn4, Dpp7, Ucn, Nmnat3, Ehd1, Pgap6, Incenp, Pdyn, Pcyox1l, Bspry, Serpinb5, Rnf183, Tgm5, Sphk2, Slc46a3, Mdk, Spryd4, Ttyh2, Ifng, Tango2, Dkk1, Ccdc166,
Tmem144, Npc2, Camk1g, Chrna4, Acat1, Glyctk, Abtb3, Tmem126b, Rab34, Nherf4, Rtn4rl1, Med30, Btbd2, Lrrc75a, Alg8, Abcb9, Gatb, Tnfsf14, Slc34a1, Tube1, Nrxn2, Ybx1, Metrnl, Htra3, Abhd14a,
Wdr18, Cdnf, Syt12, H2ac19, Sypl2, Cux1, Mapre2, Fam217a, Plaat5, Slc29a3, Ascl1, Slc26a6, Vps18, Zfp553, Anks4b, Psd2, Gpn2, Palm, Ubl7, Lemd2, Stk38l, Mpp2, Pgpep1, Stat6, Id2,
Riox1, Renbp, Metrn, Mef2b, Gmcl1, Myrf, Lasp1, Rpp30, Plekhm1, Tslp, Adap2, Gna14, Pigbos1, Hycc1, Sc5d, Ano8, Jam3, KIAA2012, Gas2, Nde1, Frmd7, Tmem51, Ttbk2, Sertad3, Rab11fip5,
Os9, Dctn5, Galns, Tars2, Lgals12, Ttll12, Osr2, Agtrap, Chd3, Daglb, Neurl1a, Rcc1, Ift22, Vma22, Ptcd1, Mospd1, Kmo, Nup35, Zfp750, Xkr8, Cimap2, Mmp25, Gfod2, Irak2, Rpa2,
Znhit2, Svbp, Immp1l, Cltrn, Arhgap10, Rab3il1, Mms22l, Slc7a11, Entpd6, Arhgap15, Tmem178b, Nptx2, Ccnb1ip1, Rnf212b, Ca4, Tmed6, Csk, Atad2, ZNF444, LTO1, Sec16b, Ctsl, Ccr3, Upf2, C1qtnf12,
Ccnh, Apol6, Dmtn, Adgra2, Ggact, Fam78a, Ctsa, Comt, Cip2a, Sema4a, Tprn, Tdp1, Depdc7, Oxsr1, Nkain2, Ciapin1, Sall2, Mfsd12, D2hgdh, Umps, Ap3s2, Washc1, Pde6a, Nsmce2, Fahd1,
Wdr53, Cfap300, ZNF213, Mcoln1, Syn2, Grn, Tgm4, Slc6a15, Sirpa, Rnpepl1, Lrrc57, Uap1l1, Sco2, Rbm38, Slc16a2, Pdp2, Ruvbl2, Prkcz, Dtx4, Rnf145, Cela1, Mrps2, Nav2, Jmjd4, Skida1,
Pomgnt2, Ctsz, Zbtb24, Ap1s3, Lctl, Snapc2, Gga2, Stx3, Hmga2, Adra2c
